Organism: Homo sapiens
Source: Enrichr library Proteomics Drug Atlas 2023
Set type: proteins whose abundance changes after treatment with a compound
Resource: https://www.nature.com/articles/s41587-022-01539-0

Up-regulated or higher (143):
- AASS (aminoadipate-semialdehyde synthase)
- ABCB1 (ATP binding cassette subfamily B member 1)
- ABCB4 (ATP binding cassette subfamily B member 4)
- ABCB6 (ATP binding cassette subfamily B member 6 (LAN blood group))
- ABHD4 (abhydrolase domain containing 4, N-acyl phospholipase B)
- ACSF2 (acyl-CoA synthetase family member 2)
- ADGRG1 (adhesion G protein-coupled receptor G1)
- AHSA1 (activator of HSP90 ATPase activity 1)
- AKR1C2 (aldo-keto reductase family 1 member C2)
- ALDH2 (aldehyde dehydrogenase 2 family member)
- ALDH3B1 (aldehyde dehydrogenase 3 family member B1)
- ALKBH6 (alkB homolog 6, nucleotide demethylase)
- ANGPTL4 (angiopoietin like 4)
- APP (amyloid beta precursor protein)
- ASB7 (ankyrin repeat and SOCS box containing 7)
- B3GNT3 (UDP-GlcNAc:betaGal beta-1,3-N-acetylglucosaminyltransferase 3)
- BAG3 (BAG cochaperone 3)
- BAHCC1 (BAH domain and coiled-coil containing 1)
- BBS10 (Bardet-Biedl syndrome 10)
- BCAM (basal cell adhesion molecule (Lutheran blood group))
- BRD8 (bromodomain containing 8)
- CAP2 (cyclase associated actin cytoskeleton regulatory protein 2)
- CASP4 (caspase 4)
- CCDC102A (coiled-coil domain containing 102A)
- CCND3 (cyclin D3)
- CDC42EP4 (CDC42 effector protein 4)
- CDKN1A (cyclin dependent kinase inhibitor 1A)
- CDKN1B (cyclin dependent kinase inhibitor 1B)
- CELSR3 (cadherin EGF LAG seven-pass G-type receptor 3)
- CLU (clusterin)
- CNTN1 (contactin 1)
- COBL (cordon-bleu WH2 repeat protein)
- CPE (carboxypeptidase E)
- CRYBG2 (crystallin beta-gamma domain containing 2)
- CYP4F11 (cytochrome P450 family 4 subfamily F member 11)
- DEDD2 (death effector domain containing 2)
- DHRS2 (dehydrogenase/reductase 2)
- DNAJA4 (DnaJ heat shock protein family (Hsp40) member A4)
- DNAJB1 (DnaJ heat shock protein family (Hsp40) member B1)
- DNAJB2 (DnaJ heat shock protein family (Hsp40) member B2)
- DNAJB4 (DnaJ heat shock protein family (Hsp40) member B4)
- DOCK11 (dedicator of cytokinesis 11)
- EFCAB7 (EF-hand calcium binding domain 7)
- EID2 (EP300 interacting inhibitor of differentiation 2)
- EPDR1 (ependymin related 1)
- F10 (coagulation factor X)
- FN3K (fructosamine 3 kinase)
- FTL (ferritin light chain)
- GCLC (glutamate-cysteine ligase catalytic subunit)
- GCLM (glutamate-cysteine ligase modifier subunit)
- GPC1 (glypican 1)
- GPX8 (glutathione peroxidase 8 (putative))
- GRN (granulin precursor)
- GSTA1 (glutathione S-transferase alpha 1)
- HIBCH (3-hydroxyisobutyryl-CoA hydrolase)
- HIKESHI (heat shock protein nuclear import factor hikeshi)
- HIPK3 (homeodomain interacting protein kinase 3)
- HKDC1 (hexokinase domain containing 1)
- HMOX1 (heme oxygenase 1)
- HPD (4-hydroxyphenylpyruvate dioxygenase)
- HSCB (HscB mitochondrial iron-sulfur cluster cochaperone)
- HSP90AA1 (heat shock protein 90 alpha family class A member 1)
- HSPA1A (heat shock protein family A (Hsp70) member 1A)
- HSPA6 (heat shock protein family A (Hsp70) member 6)
- HSPA8 (heat shock protein family A (Hsp70) member 8)
- HSPB1 (heat shock protein family B (small) member 1)
- HSPE1 (heat shock protein family E (Hsp10) member 1)
- HSPH1 (heat shock protein family H (Hsp110) member 1)
- HTATIP2 (HIV-1 Tat interactive protein 2)
- IFIT1 (interferon induced protein with tetratricopeptide repeats 1)
- IFIT3 (interferon induced protein with tetratricopeptide repeats 3)
- IGF1R (insulin like growth factor 1 receptor)
- IGFBP6 (insulin like growth factor binding protein 6)
- LYPLA1 (lysophospholipase 1)
- MAGEE1 (MAGE family member E1)
- MAP2 (microtubule associated protein 2)
- ME1 (malic enzyme 1)
- MICB (MHC class I polypeptide-related sequence B)
- MKNK2 (MAPK interacting serine/threonine kinase 2)
- MMP14 (matrix metallopeptidase 14)
- MRPL3 (mitochondrial ribosomal protein L3)
- NAXD (NAD(P)HX dehydratase)
- NEB (nebulin)
- NHSL3 (NHS like 3)
- NIBAN1 (niban apoptosis regulator 1)
- NR1D2 (nuclear receptor subfamily 1 group D member 2)
- OSGIN1 (oxidative stress induced growth inhibitor 1)
- P4HA2 (prolyl 4-hydroxylase subunit alpha 2)
- PBXIP1 (PBX homeobox interacting protein 1)
- PDCD4 (programmed cell death 4)
- PDE9A (phosphodiesterase 9A)
- PGAP1 (post-GPI attachment to proteins inositol deacylase 1)
- PIR (pirin)
- PLEKHG1 (pleckstrin homology and RhoGEF domain containing G1)
- PRAF2 (PRA1 domain family member 2)
- PROS1 (protein S)
- PRSS8 (serine protease 8)
- PTPRD (protein tyrosine phosphatase receptor type D)
- PTPRF (protein tyrosine phosphatase receptor type F)
- PTPRS (protein tyrosine phosphatase receptor type S)
- RAB17 (RAB17, member RAS oncogene family)
- RARG (retinoic acid receptor gamma)
- RBM47 (RNA binding motif protein 47)
- RFX7 (regulatory factor X7)
- SARAF (store-operated calcium entry associated regulatory factor)
- SBNO2 (strawberry notch homolog 2)
- SCAND1 (SCAN domain containing 1)
- SCARA3 (scavenger receptor class A member 3)
- SEMA3B (semaphorin 3B)
- SERPINH1 (serpin family H member 1)
- SLC2A3 (solute carrier family 2 member 3)
- SMARCA1 (SNF2 related chromatin remodeling ATPase 1)
- SOD1 (superoxide dismutase 1)
- SORBS1 (sorbin and SH3 domain containing 1)
- SQOR (sulfide quinone oxidoreductase)
- SRXN1 (sulfiredoxin 1)
- STAT2 (signal transducer and activator of transcription 2)
- SULF2 (sulfatase 2)
- SULT1A1 (sulfotransferase family 1A member 1)
- SULT1A3 (sulfotransferase family 1A member 3)
- TENT5A (terminal nucleotidyltransferase 5A)
- TEP1 (telomerase associated protein 1)
- TFDP2 (transcription factor Dp-2)
- TGFB1I1 (transforming growth factor beta 1 induced transcript 1)
- TJP3 (tight junction protein 3)
- TMLHE (trimethyllysine hydroxylase, epsilon)
- TRAF7 (TNF receptor associated factor 7)
- TRIM15 (tripartite motif containing 15)
- TRIM16 (tripartite motif containing 16)
- TRIML2 (tripartite motif family like 2)
- TRPM4 (transient receptor potential cation channel subfamily M member 4)
- TSC22D4 (TSC22 domain family member 4)
- TSPYL1 (TSPY like 1)
- TSPYL2 (TSPY like 2)
- TUFT1 (tuftelin 1)
- UPRT (uracil phosphoribosyltransferase homolog)
- VSIR (V-set immunoregulatory receptor)
- WSB1 (WD repeat and SOCS box containing 1)
- ZC3H12C (zinc finger CCCH-type containing 12C)
- ZER1 (zyg-11 related cell cycle regulator)
- ZFAND2A (zinc finger AN1-type containing 2A)
- ZNF175 (zinc finger protein 175)
- ZNF227 (zinc finger protein 227)

Down-regulated or lower (146):
- CDK11A (cyclin dependent kinase 11A)
- CDC25B (cell division cycle 25B)
- RPGR (retinitis pigmentosa GTPase regulator)
- FANCI (FA complementation group I)
- RAF1 (Raf-1 proto-oncogene, serine/threonine kinase)
- ECT2 (epithelial cell transforming 2)
- CENPF (centromere protein F)
- RAD54B (RAD54 homolog B)
- KIF2C (kinesin family member 2C)
- NR1D1 (nuclear receptor subfamily 1 group D member 1)
- TK1 (thymidine kinase 1)
- ONECUT3 (one cut homeobox 3)
- TOP2A (DNA topoisomerase II alpha)
- BRCA1 (BRCA1 DNA repair associated)
- CDCA5 (cell division cycle associated 5)
- KIF20B (kinesin family member 20B)
- AURKB (aurora kinase B)
- STK33 (serine/threonine kinase 33)
- CCNE2 (cyclin E2)
- PTTG1 (PTTG1 regulator of sister chromatid separation, securin)
- CABLES2 (Cdk5 and Abl enzyme substrate 2)
- CDCA3 (cell division cycle associated 3)
- NET1 (neuroepithelial cell transforming 1)
- CDC45 (cell division cycle 45)
- CENPE (centromere protein E)
- PARP8 (poly(ADP-ribose) polymerase family member 8)
- RIN1 (Ras and Rab interactor 1)
- RECQL4 (RecQ like helicase 4)
- BIRC5 (baculoviral IAP repeat containing 5)
- FOXM1 (forkhead box M1)
- FOSL1 (FOS like 1, AP-1 transcription factor subunit)
- MAFF (MAF bZIP transcription factor F)
- KIF18B (kinesin family member 18B)
- TPX2 (TPX2 microtubule nucleation factor)
- EIF2AK3 (eukaryotic translation initiation factor 2 alpha kinase 3)
- FAAP100 (FA core complex associated protein 100)
- SGK3 (serum/glucocorticoid regulated kinase family member 3)
- HOXB9 (homeobox B9)
- CCDC82 (coiled-coil domain containing 82)
- HMMR (hyaluronan mediated motility receptor)
- DCLRE1A (DNA cross-link repair 1A)
- EGR1 (early growth response 1)
- CDC20 (cell division cycle 20)
- CCNA2 (cyclin A2)
- BARD1 (BRCA1 associated RING domain 1)
- CDCA2 (cell division cycle associated 2)
- MAP4K4 (mitogen-activated protein kinase kinase kinase kinase 4)
- FANCA (FA complementation group A)
- TACC3 (transforming acidic coiled-coil containing protein 3)
- RGS3 (regulator of G protein signaling 3)
- DUOX1 (dual oxidase 1)
- CHEK1 (checkpoint kinase 1)
- CDK1 (cyclin dependent kinase 1)
- SGO1 (shugoshin 1)
- KIF22 (kinesin family member 22)
- KIFC1 (kinesin family member C1)
- RGN (regucalcin)
- CCNB2 (cyclin B2)
- MCM10 (minichromosome maintenance 10 replication initiation factor)
- HNRNPU (heterogeneous nuclear ribonucleoprotein U)
- CEP55 (centrosomal protein 55)
- FANCG (FA complementation group G)
- HERC5 (HECT and RLD domain containing E3 ubiquitin protein ligase 5)
- FAM111B (FAM111 trypsin like peptidase B)
- XRCC3 (X-ray repair cross complementing 3)
- KIF20A (kinesin family member 20A)
- ITGB3BP (integrin subunit beta 3 binding protein)
- CDC7 (cell division cycle 7)
- INCENP (inner centromere protein)
- JAK2 (Janus kinase 2)
- CHUK (component of inhibitor of nuclear factor kappa B kinase complex)
- CPAP (centrosome assembly and centriole elongation protein)
- RPS6KB2 (ribosomal protein S6 kinase B2)
- RRM2 (ribonucleotide reductase regulatory subunit M2)
- SYTL3 (synaptotagmin like 3)
- DUSP4 (dual specificity phosphatase 4)
- ANLN (anillin, actin binding protein)
- RAD51 (RAD51 recombinase)
- WDR76 (WD repeat domain 76)
- ARHGEF39 (Rho guanine nucleotide exchange factor 39)
- DIAPH3 (diaphanous related formin 3)
- CENPU (centromere protein U)
- MYBL2 (MYB proto-oncogene like 2)
- KNL1 (kinetochore scaffold 1)
- MKI67 (marker of proliferation Ki-67)
- CLSPN (claspin)
- ENTPD5 (ectonucleoside triphosphate diphosphohydrolase 5)
- BLM (BLM RecQ like helicase)
- CKAP2L (cytoskeleton associated protein 2L)
- GEN1 (GEN1 structure-specific endonuclease)
- ADGRF1 (adhesion G protein-coupled receptor F1)
- ATAD2 (ATPase family AAA domain containing 2)
- GTSE1 (G2 and S-phase expressed 1)
- FAN1 (FANCD2 and FANCI associated nuclease 1)
- HERC4 (HECT and RLD domain containing E3 ubiquitin protein ligase 4)
- PCLAF (PCNA clamp associated factor)
- FBXL6 (F-box and leucine rich repeat protein 6)
- VDR (vitamin D receptor)
- SLBP (stem-loop histone mRNA binding protein)
- TNFRSF6B (TNF receptor superfamily member 6b)
- MIS18BP1 (MIS18 binding protein 1)
- CHAF1B (chromatin assembly factor 1 subunit B)
- GREB1L (GREB1 like retinoic acid receptor coactivator)
- RAD51C (RAD51 paralog C)
- DTL (denticleless E3 ubiquitin protein ligase adapter)
- TIFA (TRAF interacting protein with forkhead associated domain)
- BRIP1 (BRCA1 interacting DNA helicase 1)
- CLK3 (CDC like kinase 3)
- LDLR (low density lipoprotein receptor)
- KIF18A (kinesin family member 18A)
- EXO1 (exonuclease 1)
- ERCC6L2 (ERCC excision repair 6 like 2)
- CDCA8 (cell division cycle associated 8)
- ESPL1 (extra spindle pole bodies like 1, separase)
- NEK2 (NIMA related kinase 2)
- DCAF16 (DDB1 and CUL4 associated factor 16)
- KIF11 (kinesin family member 11)
- LRRC42 (leucine rich repeat containing 42)
- CCNB1 (cyclin B1)
- FBXO5 (F-box protein 5)
- DONSON (DNA replication fork stabilization factor DONSON)
- SGO2 (shugoshin 2)
- FTSJ1 (FtsJ RNA 2'-O-methyltransferase 1)
- WNT16 (Wnt family member 16)
- HPS5 (HPS5 biogenesis of lysosomal organelles complex 2 subunit 2)
- CENPQ (centromere protein Q)
- STK35 (serine/threonine kinase 35)
- DEPDC1B (DEP domain containing 1B)
- HASPIN (histone H3 associated protein kinase)
- PLK1 (polo like kinase 1)
- KBTBD4 (kelch repeat and BTB domain containing 4)
- DCLRE1C (DNA cross-link repair 1C)
- ITFG2 (integrin alpha FG-GAP repeat containing 2)
- PKMYT1 (protein kinase, membrane associated tyrosine/threonine 1)
- E2F7 (E2F transcription factor 7)
- DDX11 (DEAD/H-box helicase 11)
- RCCD1 (RCC1 domain containing 1)
- PLEKHG6 (pleckstrin homology and RhoGEF domain containing G6)
- SUV39H1 (SUV39H1 histone lysine methyltransferase)
- MASTL (microtubule associated serine/threonine kinase like)
- COL13A1 (collagen type XIII alpha 1 chain)
- GMNN (geminin DNA replication inhibitor)
- BUB1 (BUB1 mitotic checkpoint serine/threonine kinase)
- ESCO2 (establishment of sister chromatid cohesion N-acetyltransferase 2)
- PASK (PAS domain containing serine/threonine kinase)
- E2F8 (E2F transcription factor 8)

Gene list: Radicicol
